Organism: Homo sapiens
Source: Harmonizome dataset Carcinogenome Chemical Perturbation Carcinogenicity Signatures
Set type: small molecule perturbation
Association: gene-small molecule perturbation associations by differential expression of gene following small molecule perturbation
Measurement: gene expression by L1000 assay

Increased expression (30):
GPER1, E2F2, HLA-DRA, NUDT9, HLA-DMA, CARMIL1, ST3GAL5, SNAP25, MAP7, PEX11A, EZH2, CYCS, PLSCR3, CD40, VGLL4, SLC37A4, HSPA1A, JADE2, CCDC85B, PRR7, LCN2, CRTAP, HLA-DRB1, CXCL2, TMEM14A,
SQOR, CHN1, MCUR1, MELK, RBKS

Decreased expression (17):
- CCNB2 (cyclin B2)
- VAT1 (vesicle amine transport 1)
- GNAS (GNAS complex locus)
- OXA1L (OXA1L mitochondrial inner membrane insertase)
- KDM3A (lysine demethylase 3A)
- NCK1 (NCK adaptor protein 1)
- ADI1 (acireductone dioxygenase 1)
- PCK2 (phosphoenolpyruvate carboxykinase 2, mitochondrial)
- ZMIZ1 (zinc finger MIZ-type containing 1)
- FGFR4 (fibroblast growth factor receptor 4)
- RFC2 (replication factor C subunit 2)
- PGM1 (phosphoglucomutase 1)
- ANKRD10 (ankyrin repeat domain 10)
- LDHD (lactate dehydrogenase D)
- ZDHHC6 (zDHHC palmitoyltransferase 6)
- DDX3Y (DEAD-box helicase 3 Y-linked)
- TMEM109 (transmembrane protein 109)

Gene list: CRCGN013_HEPG2_24H:F16
(1s,2s)-2-(1-methyl-2-oxohydrazino)-1-phenyl-1-propanol 2.5 um perturbation at 24 h in HEPG2 (Carcinogenome)
